Organism: Homo sapiens
Source: Enrichr library LINCS L1000 Chem Pert
Set type: genes differentially expressed after treatment with a drug or compound
Resource: https://clue.io/

Up-regulated or higher (51):
ZNF589, ODR4, XK, CD81, AP2S1, FLT1, ADCYAP1, YME1L1, P4HA2, HSPH1, FKBP14, BTF3P11, SGF29, CDH3, PEBP1, PLPBP, GMNN, EP300, ALMS1, TBC1D1, CFH, PPP1R7, CDK18, TRIM2, DLD,
APOOL, RETSAT, HUS1, CLN3, CBLL1, CAPRIN1, HUNK, ITGA8, MSX1, RPAP1, ITCH, CLCN7, ELK1, APOE, ANKRD12, HS3ST3A1, TATDN2, WASHC3, INVS, LIPA, CDHR1, BRD3OS, ASCL1, OAT, ADH5,
AGPAT5

Down-regulated or lower (47):
- ACOT9 (acyl-CoA thioesterase 9)
- AKT1 (AKT serine/threonine kinase 1)
- ARHGAP33 (Rho GTPase activating protein 33)
- ARID1A (AT-rich interaction domain 1A)
- ARMCX6 (armadillo repeat containing X-linked 6)
- BAD (BCL2 associated agonist of cell death)
- BLZF1 (basic leucine zipper nuclear factor 1)
- CD27 (CD27 molecule)
- CDKN2D (cyclin dependent kinase inhibitor 2D)
- CEACAM21 (CEA cell adhesion molecule 21)
- CEACAM5 (CEA cell adhesion molecule 5)
- CENPS (centromere protein S)
- CHRNA4 (cholinergic receptor nicotinic alpha 4 subunit)
- CIB2 (calcium and integrin binding family member 2)
- CORO1A (coronin 1A)
- DAXX (death domain associated protein)
- DHRS2 (dehydrogenase/reductase 2)
- DRD3 (dopamine receptor D3)
- DTNA (dystrobrevin alpha)
- EEF1D (eukaryotic translation elongation factor 1 delta)
- EMID1 (EMI domain containing 1)
- HAVCR1 (hepatitis A virus cellular receptor 1)
- HTATSF1 (HIV-1 Tat specific factor 1)
- MCM3 (minichromosome maintenance complex component 3)
- MYL9 (myosin light chain 9)
- NQO2 (N-ribosyldihydronicotinamide:quinone dehydrogenase 2)
- RC3H2 (ring finger and CCCH-type domains 2)
- RUVBL1 (RuvB like AAA ATPase 1)
- SLC38A7 (solute carrier family 38 member 7)
- SPINK2 (serine peptidase inhibitor Kazal type 2)
- UTP14A (UTP14A small subunit processome component)
- ZNF783 (zinc finger protein 783)
- ZNF787 (zinc finger protein 787)
- ZNF79 (zinc finger protein 79)
- ZNF862 (zinc finger protein 862)
- ZNHIT2 (zinc finger HIT-type containing 2)
- ZNHIT3 (zinc finger HIT-type containing 3)
- ZNHIT6 (zinc finger HIT-type containing 6)
- ZSCAN12 (zinc finger and SCAN domain containing 12)
- ZSCAN16 (zinc finger and SCAN domain containing 16)
- ZSCAN18 (zinc finger and SCAN domain containing 18)
- ZSCAN2 (zinc finger and SCAN domain containing 2)
- ZSCAN5A (zinc finger and SCAN domain containing 5A)
- ZSWIM1 (zinc finger SWIM-type containing 1)
- ZWILCH (zwilch kinetochore protein)
- ZYX (zyxin)
- ZZEF1 (zinc finger ZZ-type and EF-hand domain containing 1)

Gene list: CPC016 NPC 24H-caffeic acid phenethyl ester-10.0
